Phenoxazine
Homo sapiens, Enrichr library LINCS L1000 Chem Pert Consensus Sigs

Set type: genes differentially expressed after treatment with a drug or compound
Resource: https://maayanlab.cloud/sigcom-lincs/#/Download

Up-regulated or higher (244):
ZNF652, ADIRF, CCNE2, KCNJ16, EEF1E1, MANSC1, TCEAL1, FZD1, CPOX, RCN2, CTSC, ADAM19, AKAP12, BEX3, FIS1, DCK, SDC1, PRPF4, TOR1A, PSMD6, CD48, MGST2, IFI44L, SOX11, RNASE3,
BEX1, ADSL, GATM, TNFSF10, MDK, RTN1, HERC5, CREB3L1, LGALS3BP, IGFBP5, RXYLT1, GLS, GINS1, PAN2, PDLIM3, NUDT4, BTBD1, USP13, TMEM14B, CXCL12, CACNA2D3, MGP, SNRPD2, RPL26L1, ITGA4,
LSM2, NRIP3, COPS4, SRGN, LSM7, RRP8, TOR3A, PCP4, SPRY2, DKK3, UBE2N, ARMCX1, MX1, ERAP2, RNF43, CTPS1, OLFM4, UQCRQ, MSANTD2, CORO2A, MRPL33, RGS2, PARM1, LPAR6, TMOD1,
FXYD6, SLC25A32, FKBP1B, PSMB8, STK32B, DES, ZBTB20, RHOBTB3, DLC1, MID1, CYP4B1, G3BP1, PRPS2, IFI35, NPTX2, ZNF721, PACSIN3, COPS7A, TMEM38B, DLK1, HBD, FAM216A, IFI6, SPOCK1, ITGAE,
TRIM14, KRT13, NCAM1, PFDN4, RNF125, BARD1, MYLIP, LAPTM4B, FHL1, RGS1, CD200, IFI44, DTL, DIXDC1, PAK1IP1, ZNF160, SMC1A, PUDP, RTN2, PRDX2, ELOVL6, IFIT1, DUOX2, DUSP6, MINPP1,
IMP3, DOCK10, PLAT, DNAJC15, TIMM9, PUF60, LAMP5, HOXA10, IDO1, SCD5, PDLIM5, MAGEH1, GINS2, TAC1, MYL4, AKR1B1, SLC35A5, FEZ1, C2CD2, SNRPG, STAR, PHLDA1, FANCL, DPYD, POLE3,
OAT, PLAC8, CDC42EP3, CEACAM5, TARP, AKT3, HERC6, GSTO1, GTPBP8, RSAD2, CDC7, HHEX, ENPP1, CDK4, TMEM158, NXT1, TSPAN12, ZNF136, CXCL14, DKK1, APOD, TMEM87A, KAZN, PRIM1, LSM6,
PXMP2, FRZB, DUT, AHSP, IFI16, SLC5A6, CHST2, PDE8B, EXTL2, JCHAIN, SPAG16, GPN1, CDC25A, PLBD1, RPS5, SNRPE, SNRPD1, TSEN2, LXN, NKX3-1, ATP5MC2, POLR1D, TMEM243, EFNB3, PKIA,
GALC, ATP10D, ADAT1, MORF4L1, MATN2, GREM1, LBH, OXTR, LY6E, EXOSC2, AMIGO2, PTGER4, PLK2, TMPO, EDN1, GGH, POLE2, RRAGD, CD38, RPS17, SMURF2, CNPY3, UGCG, LY75, VCAM1,
REEP1, HBB, PDP1, HS3ST1, ADAM23, THAP10, NID1, EIF4E, ID4, HPRT1, LSM3, PRKAR2B, TRIB2, MXRA7, LYZ, PTPRN2, PTN, GYG1, TMX1

Down-regulated or lower (242):
ABLIM1, ACLY, ACSL3, ADAM10, AHCYL1, AHNAK, AKAP8L, AKR1C3, ALDH1A1, ALDOA, AMDHD2, ANKRD12, ANO1, ANPEP, ANXA11, APC, APLP2, AQP9, AREG, ASNS, ATF4, B4GALT1, BCR, BSG, C5AR1,
CA12, CALM3, CAPN2, CASP7, CBS, CCL18, CD99, CDA, CDK2AP2, CDK6, CEBPB, CHI3L1, CHMP4A, CHP1, CHST15, CLDN10, COL15A1, COL3A1, COL5A2, COPA, CP, CPM, CRIP1, CST6, CSTB,
CTSV, CXCL5, CYB561, CYP1B1, CYP26B1, DAPK1, DDIT3, DDIT4, DHCR7, DHRS2, DHRS9, DNAJC10, DOCK4, DROSHA, DSG1, DSP, DTX4, DVL3, DYNC1H1, EFNA1, EIF1AY, EIF2AK1, EIF4G1, EPAS1, ETNPPL,
EZR, F13A1, FADS2, FADS3, FAM120A, FLNA, FLNB, FTH1, GAB2, GADD45A, GANAB, GAS7, GASK1B, GLA, GLUL, GMDS, GNA13, GOLGA8A, GOLGB1, GOLM1, GRB10, GRK2, GRN, GSE1, HECTD3,
HERPUD1, HMG20B, HMGCS1, HMOX1, HOXB6, HSPA6, HUWE1, IDH1, IGFBP6, IL17RB, IL1R1, IL1R2, IMPA2, INSIG1, IRS2, ITPK1, ITPKB, JAK1, KIF1B, KLF9, KLK10, KLK11, KLK5, KLK7, KLK8,
KRT14, KRT17, KRT18, LASP1, LPIN1, LRRFIP1, LSS, MAFB, MAP1LC3B, MAP7, MBOAT7, MKNK1, MNT, MOCOS, MRPS30, MSMO1, MXI1, MYCN, MYO1B, MYO1D, NBPF10, NCF2, NCOR2, NDUFV1, NFIL3,
NFKBIA, NHERF1, NIPBL, NPIPA1, NRP1, NSMF, OGA, OGT, OSBPL1A, OSMR, OXA1L, PAPSS1, PCSK5, PER1, PERP, PGD, PI3, PIEZO1, PILRB, PLA2G2A, PLEC, POSTN, PPFIA1, PPL, PSAT1,
PSMD10, RAB11FIP1, RBM47, RBM5, RELB, RGCC, RHOB, RHOD, RHOF, RPS6KA2, RREB1, RTN3, S100A10, S100A14, S100A7, SCD, SCEL, SELENOP, SERPINA3, SERPINB2, SHTN1, SIK3, SIPA1L1, SLC12A7, SLC16A6,
SLC1A4, SLC3A2, SLC7A1, SLC7A11, SLC7A5, SLC7A7, SNRNP70, SPINK1, SPINT2, SPRR2B, SPSB1, SPTAN1, SQSTM1, SYBU, TDO2, TES, TFF3, TLR4, TMEM135, TMEM259, TMPRSS3, TPD52, TPP1, TRAK1, TREM1,
TRIB3, TRPS1, TSC22D3, TUBB2A, TXNRD1, TYMP, UBE2A, UBE2H, UBR4, UBR5, UPP1, VNN1, VPS72, WNK1, XBP1, ZC3H13, ZNF395
